ANKRD30A
Homo sapiens, CM4AI KOLF21J CRISPRi Gene Perturbation Atlas, Harmonizome

Up-regulated genes (218):
GARIN1A, RNASE6, HNF1A, LONRF3, ADNP2, LRRC38, HAL, SFTA2, DHODH, GATA4, STRIT1, PPP1R16B, PTPRQ, CTXN2, UGT2B4, MRS2, TXN, ACOT12, ASB10, SPATA31G1, ZMYND10, SPAG8, SMIM36, KRTAP5-11, GSTT2,
MYH6, MYH13, CXCL16, ABCA9, RSL1D1, SLC46A2, THRSP, KRT17, GSDMA, RNF115, MUC13, TMEM230, IMP4, PSMC1, CIROP, HTR1B, PHLDA3, DUSP8, ADRB1, SOCS7, LOC124900192, FXYD3, PRR18, CFAP52, FCER2,
CDKN2A, CITED1, CHIT1, AKR7L, CFAP47, MINDY4, BNC1, GSG1L2, RBM23, TBX5, SERPINE1, DLEC1, WFDC9, ALG1, TMEM191B, ANKRD34A, FURIN, OXGR1, UGT1A7, CERS3, FPR3, ABCG5, CLDN14, AZGP1, TMEM200C,
PLCZ1, EEIG1, DCAF8L2, CSGALNACT1, ASB15, IL36R, ADGRG1, C16orf78, EGR2, MCF2L, HTR1E, RBMS3, CEP19, SAMD11, PTP4A2, THBS1, DEFB124, EPGN, SBSN, EPO, C8orf90, CLEC7A, ENDOU, SYT15, ENTPD3,
GLT8D1, ADRA2B, AANAT, KHDC3L, LAMB4, LAMP2, SHC4, PPID, KCNE1, COX8C, LIMS4, CLCA1, ERG28, KLLN, UGT1A10, KCNJ8, GPR84, TMEM260, GPD1, TRIP10, MARVELD2, OSTN, CPEB2, GIPC3, TMPRSS3,
C11orf16, DDX47, ART1, SERPINA10, DEFB1, SCP2D1, PRPH, CATSPERZ, OR2A5, TREML2, IQGAP1, C4BPA, FUT6, SLC22A9, TAL2, MBOAT4, IL23R, SYP, CFAP276, NUTM2D, HORMAD2, SMIM45, PPCS, EIF3E, LPAR5,
KCNH7, SCGB1A1, TMEM40, UCP3, WBP2, RPS28, GALP, CTXND1, RIPK4, ZFTA, GPHB5, PROB1, SLC35G5, ANKRD53, FNDC8, ST6GALNAC1, FAM90A1, SLC52A1, TTC9B, RSPO3, NAA20, ZNF503, DRC12, BOLL, CDH5,
PECAM1, APOL5, SLC6A4, LRRC61, PARP3, RPS3, OR51M1, GAD1, KRT80, BHLHE40, YIF1A, TM4SF1, NOL3, CCDC154, SMPD3, DAPK3, EFCAB3, NUP54, PRDM7, GPR12, OR3A3, SPEGNB, ITGB3, GPAT2, NXPE1,
FGFBP1, MIX23, REELD1, HLA-E, OR10A4, LRRD1, EME1, CAMTA2, PRB2, SCG2, ZNF583, TMIE, PTPN22, NWD1, ASB4, PSME2, MARCKSL1, RPS25
